Set: CPC006 A549 6H-pnu 74654-80.0
Species: Homo sapiens
Database: Enrichr library LINCS L1000 Chem Pert
Set type: genes differentially expressed after treatment with a drug or compound
Resource: https://clue.io/

Up-regulated or higher (104):
- ABAT (4-aminobutyrate aminotransferase)
- ABR (ABR activator of RhoGEF and GTPase)
- ACTG1 (actin gamma 1)
- ADH5 (alcohol dehydrogenase 5 (class III), chi polypeptide)
- ADM (adrenomedullin)
- ANP32A (acidic nuclear phosphoprotein 32 family member A)
- AP2S1 (adaptor related protein complex 2 subunit sigma 1)
- APBB2 (amyloid beta precursor protein binding family B member 2)
- APEH (acylaminoacyl-peptide hydrolase)
- ARF6 (ARF GTPase 6)
- ARID5A (AT-rich interaction domain 5A)
- ASIC2 (acid sensing ion channel subunit 2)
- ASRGL1 (asparaginase and isoaspartyl peptidase 1)
- ATP2B1 (ATPase plasma membrane Ca2+ transporting 1)
- ATP2C1 (ATPase secretory pathway Ca2+ transporting 1)
- ATXN10 (ataxin 10)
- BEND5 (BEN domain containing 5)
- BEX4 (brain expressed X-linked 4)
- BTBD2 (BTB domain containing 2)
- C2CD5 (C2 calcium dependent domain containing 5)
- C5 (complement C5)
- CACNG4 (calcium voltage-gated channel auxiliary subunit gamma 4)
- CACNG5 (calcium voltage-gated channel auxiliary subunit gamma 5)
- CCL18 (C-C motif chemokine ligand 18)
- CCL25 (C-C motif chemokine ligand 25)
- CCNC (cyclin C)
- CDH3 (cadherin 3)
- CEP72 (centrosomal protein 72)
- CEP76 (centrosomal protein 76)
- CERS4 (ceramide synthase 4)
- CETN2 (centrin 2)
- CHML (CHM like Rab escort protein)
- CHMP1B (charged multivesicular body protein 1B)
- CHRNA9 (cholinergic receptor nicotinic alpha 9 subunit)
- CLDN7 (claudin 7)
- CNPY2 (canopy FGF signaling regulator 2)
- COL1A1 (collagen type I alpha 1 chain)
- COL8A2 (collagen type VIII alpha 2 chain)
- CPD (carboxypeptidase D)
- CPN2 (carboxypeptidase N subunit 2)
- CRBN (cereblon)
- CROCC (ciliary rootlet coiled-coil, rootletin)
- CTBP2 (C-terminal binding protein 2)
- CWC25 (CWC25 spliceosome associated protein)
- CYP3A43 (cytochrome P450 family 3 subfamily A member 43)
- DCAF10 (DDB1 and CUL4 associated factor 10)
- DMP1 (dentin matrix acidic phosphoprotein 1)
- ELK1 (ETS transcription factor ELK1)
- EMC7 (ER membrane protein complex subunit 7)
- EPOR (erythropoietin receptor)
- ETHE1 (ETHE1 persulfide dioxygenase)
- EZH2 (enhancer of zeste 2 polycomb repressive complex 2 subunit)
- FAIM (Fas apoptotic inhibitory molecule)
- FAM149B1 (family with sequence similarity 149 member B1)
- FBXL12 (F-box and leucine rich repeat protein 12)
- FBXO9 (F-box protein 9)
- FERRY3 (FERRY endosomal RAB5 effector complex subunit 3)
- GPC1 (glypican 1)
- GRID2 (glutamate ionotropic receptor delta type subunit 2)
- GRM8 (glutamate metabotropic receptor 8)
- GTPBP1 (GTP binding protein 1)
- GULP1 (GULP PTB domain containing engulfment adaptor 1)
- H3C11 (H3 clustered histone 11)
- HDGFL3 (HDGF like 3)
- HEMK1 (HemK methyltransferase 1, mitochondrial release factors N(5)-glutamine)
- HERPUD1 (homocysteine inducible ER protein with ubiquitin like domain 1)
- HFE (homeostatic iron regulator)
- HMGA2 (high mobility group AT-hook 2)
- HOMER2 (homer scaffold protein 2)
- HRC (histidine rich calcium binding protein)
- HSD17B11 (hydroxysteroid 17-beta dehydrogenase 11)
- IKBKB (inhibitor of nuclear factor kappa B kinase subunit beta)
- IL6ST (interleukin 6 cytokine family signal transducer)
- INF2 (inverted formin 2)
- JUN (Jun proto-oncogene, AP-1 transcription factor subunit)
- KCTD5 (potassium channel tetramerization domain containing 5)
- KIF2C (kinesin family member 2C)
- KRT10 (keratin 10)
- LMO4 (LIM domain only 4)
- MAIP1 (matrix AAA peptidase interacting protein 1)
- MIR9-1HG (MIR9-1 host gene)
- MNAT1 (MNAT1 component of CDK activating kinase)
- MPC2 (mitochondrial pyruvate carrier 2)
- NOS3 (nitric oxide synthase 3)
- NPC1 (NPC intracellular cholesterol transporter 1)
- NR3C1 (nuclear receptor subfamily 3 group C member 1)
- NUDT9 (nudix hydrolase 9)
- PAX4 (paired box 4)
- PHKB (phosphorylase kinase regulatory subunit beta)
- PPARG (peroxisome proliferator activated receptor gamma)
- PPIL2 (peptidylprolyl isomerase like 2)
- PPP4C (protein phosphatase 4 catalytic subunit)
- PRDX2 (peroxiredoxin 2)
- RHO (rhodopsin)
- SH3BP5 (SH3 domain binding protein 5)
- SIRT3 (sirtuin 3)
- SLC14A2 (solute carrier family 14 member 2)
- SLC5A6 (solute carrier family 5 member 6)
- SNCA (synuclein alpha)
- SYK (spleen associated tyrosine kinase)
- TCERG1 (transcription elongation regulator 1)
- TRIM13 (tripartite motif containing 13)
- UBE2C (ubiquitin conjugating enzyme E2 C)
- WASHC3 (WASH complex subunit 3)

Down-regulated or lower (40):
- ICAM1 (intercellular adhesion molecule 1)
- EED (embryonic ectoderm development)
- STAT3 (signal transducer and activator of transcription 3)
- DPF2 (double PHD fingers 2)
- KRIT1 (KRIT1 ankyrin repeat containing)
- ABCA1 (ATP binding cassette subfamily A member 1)
- IGHM (immunoglobulin heavy constant mu)
- WDTC1 (WD and tetratricopeptide repeats 1)
- KCNK5 (potassium two pore domain channel subfamily K member 5)
- AMT (aminomethyltransferase)
- PTK2B (protein tyrosine kinase 2 beta)
- ZNF586 (zinc finger protein 586)
- SNHG20 (small nucleolar RNA host gene 20)
- CCND3 (cyclin D3)
- ASGR1 (asialoglycoprotein receptor 1)
- IGSF3 (immunoglobulin superfamily member 3)
- LAMA3 (laminin subunit alpha 3)
- TMEM258 (transmembrane protein 258)
- IPO7 (importin 7)
- TRIB1 (tribbles pseudokinase 1)
- CEP97 (centrosomal protein 97)
- CASP10 (caspase 10)
- ATRX (ATRX chromatin remodeler)
- FAM13A (family with sequence similarity 13 member A)
- ANK2 (ankyrin 2)
- LYRM1 (LYR motif containing 1)
- MELK (maternal embryonic leucine zipper kinase)
- BRD3OS (BRD3 opposite strand)
- HSPH1 (heat shock protein family H (Hsp110) member 1)
- ADCK2 (aarF domain containing kinase 2)
- ITCH (itchy E3 ubiquitin protein ligase)
- AMZ2 (archaelysin family metallopeptidase 2)
- AMDHD2 (amidohydrolase domain containing 2)
- RNMT (RNA guanine-7 methyltransferase)
- TUBB6 (tubulin beta 6 class V)
- DKC1 (dyskerin pseudouridine synthase 1)
- B3GALT1 (beta-1,3-galactosyltransferase 1)
- ABAT (4-aminobutyrate aminotransferase)
- CALU (calumenin)
- CCL22 (C-C motif chemokine ligand 22)
